Organism: Homo sapiens
Source: Enrichr library LINCS L1000 Chem Pert
Set type: genes differentially expressed after treatment with a drug or compound
Resource: https://clue.io/

Up-regulated or higher (41):
- MISP (mitotic spindle positioning)
- AGK (acylglycerol kinase)
- CLASP2 (cytoplasmic linker associated protein 2)
- NPY (neuropeptide Y)
- KCNK5 (potassium two pore domain channel subfamily K member 5)
- CLEC4A (C-type lectin domain family 4 member A)
- FUBP1 (far upstream element binding protein 1)
- ELP4 (elongator acetyltransferase complex subunit 4)
- BMP3 (bone morphogenetic protein 3)
- FRS2 (fibroblast growth factor receptor substrate 2)
- AMDHD2 (amidohydrolase domain containing 2)
- CASP6 (caspase 6)
- ESR1 (estrogen receptor 1)
- NR0B2 (nuclear receptor subfamily 0 group B member 2)
- EBP (EBP cholestenol delta-isomerase)
- SYNE2 (spectrin repeat containing nuclear envelope protein 2)
- L1CAM (L1 cell adhesion molecule)
- NR0B1 (nuclear receptor subfamily 0 group B member 1)
- EHMT1 (euchromatic histone lysine methyltransferase 1)
- NRF1 (nuclear respiratory factor 1)
- CCL5 (C-C motif chemokine ligand 5)
- ITGA8 (integrin subunit alpha 8)
- CUL5 (cullin 5)
- ATP2A3 (ATPase sarcoplasmic/endoplasmic reticulum Ca2+ transporting 3)
- COX7B (cytochrome c oxidase subunit 7B)
- ATP6V0E1 (ATPase H+ transporting V0 subunit e1)
- FBXO7 (F-box protein 7)
- ATP6V1C1 (ATPase H+ transporting V1 subunit C1)
- CAPN10 (calpain 10)
- TLCD3A (TLC domain containing 3A)
- TM4SF1 (transmembrane 4 L six family member 1)
- ENDOU (endonuclease, poly(U) specific)
- SMNDC1 (survival motor neuron domain containing 1)
- PTK2B (protein tyrosine kinase 2 beta)
- KAT8 (lysine acetyltransferase 8)
- ALMS1 (ALMS1 centrosome and basal body associated protein)
- IL16 (interleukin 16)
- EI24 (EI24 autophagy associated transmembrane protein)
- NPRL3 (NPR3 like, GATOR1 complex subunit)
- ECD (ecdysoneless cell cycle regulator)
- BRCA2 (BRCA2 DNA repair associated)

Down-regulated or lower (10):
- AKR1C1 (aldo-keto reductase family 1 member C1)
- ALDH6A1 (aldehyde dehydrogenase 6 family member A1)
- ATP5PO (ATP synthase peripheral stalk subunit OSCP)
- COL11A2 (collagen type XI alpha 2 chain)
- COL18A1 (collagen type XVIII alpha 1 chain)
- DLGAP1 (DLG associated protein 1)
- DOP1A (DOP1 leucine zipper like protein A)
- KDM3A (lysine demethylase 3A)
- KLHL21 (kelch like family member 21)
- NOP14-AS1 (NOP14 antisense RNA 1)

Gene list: CPC006 MCF7 6H-osi-906-10.0
